Organism: Homo sapiens
Source: Enrichr library RummaGEO DrugPerturbations 2025
Set type: genes differentially expressed after treatment with a drug or compound
Resource: https://rummageo.com/

Up-regulated or higher (942):
AADAT, ABCB10, ABCC5, ABHD3, ABL2, ABLIM1, ACAD11, ACVR2A, ACVR2B, ACYP1, ADAM17, ADGRG6, AFDN, AFF1, AGO2, AGPAT5, AGPS, AGTPBP1, AHCTF1, AHI1, AKAP1, AKAP10, AKT3, ALDH1L2, ALG13,
ALG2, ALG8, ALMS1, ALS2, AMOTL1, ANKHD1, ANKIB1, ANKRA2, ANKRD10, ANO3, ANO6, ANTXR2, AP1G1, AP3M2, ARCN1, AREG, ARFGEF2, ARFGEF3, ARK2N, ARL6, ARSK, ARV1, ASAP1, ASCC3, ASPH,
ASPN, ASXL2, ATAD1, ATAD2, ATF6, ATG3, ATP11A, ATP2A2, ATP2C1, ATP6V1A, ATP7A, ATP9B, ATPAF1, ATXN7, B3GALNT2, B4GALNT2, BAG5, BAIAP2L1, BARD1, BAZ1A, BBS2, BDP1, BLK, BLM, BLOC1S6,
BLTP1, BMPR1A, BNIP3, BPNT2, BPTF, BRAF, BRCA1, BRCA2, BRD10, BRD7, BRI3BP, BRIP1, BRMS1L, BRWD3, BTAF1, BTBD7, BUB1B, C18orf54, C2orf92, C5, C5orf34, C9orf40, CALU, CAMK2D, CANX,
CAPRIN2, CARD8, CASP8AP2, CBL, CBLN2, CBX5, CCDC117, CCDC14, CCDC150, CCDC158, CCDC181, CCDC77, CCNE1, CCNE2, CCNL1, CCNT1, CCNT2, CCP110, CD36, CD46, CDC23, CDC42EP3, CDC5L, CDC6, CDCA2,
CDH2, CDK12, CDK19, CDK2, CDK5R1, CDKL1, CDKN2AIP, CDKN2B, CEMIP2, CENPK, CEP120, CEP128, CEP152, CEP162, CEP170, CEP192, CEP295, CEP350, CEP83, CEP85L, CEP97, CERS6, CFAP44, CHAMP1, CHRNA5,
CHSY1, CLCC1, CLCN3, CLCN5, CLDN1, CLDN23, CLEC2D, CLHC1, CLSPN, CMC4, CMYA5, CNST, COASY, COCH, COPB1, CPAP, CPE, CPLANE1, CPNE8, CPSF2, CRACR2A, CRYBG3, CRYGS, CTHRC1, CTPS2,
CTTNBP2NL, CUL2, CYP4Z1, DARS2, DCAF17, DCBLD2, DDHD2, DDR2, DDX17, DDX46, DDX5, DEGS1, DHFR, DHX40, DIAPH3, DICER1, DIS3L, DIXDC1, DMTF1, DMXL1, DMXL2, DNA2, DNAJA4, DNAJC1, DNAJC10,
DNAJC22, DNAJC28, DNER, DOCK5, DPY19L1, DPY19L3, DSN1, DST, DSTYK, DYNAP, E2F7, E2F8, ECD, EDEM1, EDEM3, EDRF1, EFCAB14, EFNB2, EFR3A, EIF2AK3, EIF4A2, ELL2, EMB, EME1, ENOSF1,
ENTPD1, ENTPD5, EOMES, EP400, EPB41L4B, ERBB3, ERCC6L, ERGIC2, ERLIN1, ERO1A, ERO1B, ESCO2, EXD2, EXO1, EXOG, EYA3, F11R, F2R, F2RL2, FAM162A, FAM169A, FAM234B, FAM241A, FAM9A, FANCB,
FANCD2, FANCI, FANCM, FAT4, FBXL4, FBXO21, FGFR3, FHIP1A, FIGNL1, FIRRM, FKBP5, FLVCR1, FMNL2, FNBP1L, FNBP4, FNDC3B, FNIP2, FOXJ3, FRYL, FUCA1, GAD1, GALC, GALNT1, GALNT12, GALNT15,
GAPVD1, GAREM1, GART, GASK1A, GBE1, GCH1, GDF11, GEN1, GGNBP2, GINS3, GLCE, GLDC, GLIPR1, GNG4, GNPAT, GNPTAB, GOLGA6L9, GOLGA8A, GOLGA8B, GOLGA8R, GOLGB1, GOLM1, GPAM, GPATCH2L, GPCPD1,
GPHRA, GPR137C, GPR87, GPRASP2, GPRC5A, GREB1L, GXYLT1, HACD2, HACD3, HACE1, HCN1, HEATR5A, HEATR5B, HECTD1, HHLA1, HIPK1, HMGXB4, HNF1B, HOMER2, HOXA13, HP1BP3, HPS3, HPS5, HS2ST1, HSD17B4,
HSPA12A, HSPA9, HYDIN, IARS1, IARS2, IFIT2, IFNGR1, IFNLR1, IFT56, IGFL3, IGSF9, IL1RAP, INHBA, INKA2, INVS, IPO11, IPO5, IQCM, IQGAP2, ITGA7, ITGB1, ITSN2, KCNG3, KCTD3, KDELR3,
KDM1B, KDM3A, KHDC4, KIF15, KIF1B, KIF21A, KIF23, KIF2A, KIFBP, KLHL12, KLHL20, KLHL38, KMT2A, KMT2E, KNTC1, KPNA1, LARS1, LCLAT1, LECT2, LEMD3, LGR4, LHX1, LIN9, LMBRD2, LMLN,
LNPEP, LNPK, LOX, LPAR3, LPGAT1, LPP, LRIG2, LRP11, LRP12, LRP8, LRRC8B, LSM11, LTA4H, LYST, MAB21L3, MALT1, MAN1A2, MAN2A1, MAP2K1, MAP3K21, MAP3K7, MAP3K9, MAP4K3, MAPDA, MAPK1IP1L,
MAPK9, MAPKAPK5, MARCHF1, MASTL, MATN2, MBD4, MBOAT2, MCCC2, MCM10, MCM8, MCM9, MCOLN3, MED12L, MED14, MED20, MED23, MEF2A, MEGF6, MEGF9, MELK, METTL8, MFAP3, MFSD8, MGA, MGST1,
MIA3, MIPOL1, MITF, MLKL, MLLT10, MLPH, MMP1, MNS1, MOCS2, MON2, MORC4, MOSPD2, MPPE1, MRPS25, MSANTD2, MSANTD3-TMEFF1, MSH2, MSH6, MTARC1, MTARC2, MTBP, MTERF2, MTNAP1, MTR, MUSK,
MYCBP2, MYH10, MYO1B, MYORG, MYSM1, MYZAP, NAA25, NAF1, NANP, NBPF1, NCAPD3, NCBP1, NDC1, NDUFAF6, NDUFAF7, NEBL, NEDD4, NEIL3, NEK4, NEK9, NEMF, NEMP1, NFXL1, NGLY1, NIN,
NIPSNAP3B, NKAIN3, NKTR, NOL8, NOSTRIN, NPAT, NPIPB13, NPIPB15, NPIPB2, NSD3, NT5DC3, NT5E, NUP107, NUP133, NUP153, NUP155, NUP160, NUP205, OAS2, OAS3, OCRL, OGT, OMA1, OR2M3, ORC3,
ORC6, OSBPL11, OSBPL1A, OSBPL6, OSBPL9, OSMR, OTUD3, OTULINL, OXCT1, P4HA1, P4HA2, PABIR2, PABIR3, PACRGL, PAGE2, PALB2, PANK1, PAQR5, PARP11, PARP2, PARP9, PCLAF, PCNX1, PCNX4, PCYOX1L,
PDE3B, PDE5A, PDGFD, PDK3, PEAK1, PGM3, PHLPP2, PHTF1, PIAS2, PIGA, PIGB, PIGH, PIGU, PIK3R4, PIKFYVE, PLAG1, PLD4, PLEKHA5, PLEKHH1, PLEKHH2, PLOD2, PLS1, PNMA8A, PNN, POC1B,
POC5, POGK, POGLUT1, POGLUT2, POGLUT3, POLA1, POLD3, POLE2, POLE3, POLK, POLR1B, POLR2B, POLR3G, POMK, PPHLN1, PPIP5K2, PPP1R3B, PPT1, PPWD1, PRCP, PRDM2, PRKAB2, PRKACB, PRKAR2B, PRKD3,
PRKDC, PRKX, PROC, PROS1, PROX2, PRPF39, PRPS2, PRRC2C, PRRG1, PRRX1, PRTG, PTCD3, PTPDC1, PTPN11, PTPN3, PTPRZ1, PUS7, PWWP2A, PXK, QPCT, QTRT2, R3HDM1, RAB23, RAB33B, RAB39A,
RAB3B, RAB3GAP2, RAB9B, RABEP1, RAD51, RAD51AP1, RAI14, RALGAPA1, RALGAPB, RALGPS2, RANBP2, RANBP9, RAPGEF5, RAPGEF6, RBBP5, RBBP8, RBL1, RBL2, RBM22, RBM25, RBM39, RCAN2, RCBTB2, RCOR1, RDH10,
RDH12, REEP1, REL, RELCH, RET, RETREG1, REV1, RFC4, RFC5, RFWD3, RGS12, RGS5, RHBDL3, RHOBTB3, RIC8B, RINT1, RMI2, RNF103, RNF111, RNF128, RNF144A, RNF149, ROBO1, RPRD2, RRM1,
RRM2, RRP1B, RSRC2, RSRP1, RTN3, RTTN, RYR3, S100PBP, SACS, SALL4, SASS6, SAXO6, SBNO1, SCAPER, SCARB2, SCML2, SCN2A, SEC23A, SEC24A, SEL1L, SEL1L3, SENP1, SENP2, SEPTIN8, SERPINA2,
SESN1, SESTD1, SETX, SF3B1, SFT2D2, SGCB, SGMS2, SHOX2, SHTN1, SKA3, SKIL, SLC12A2, SLC15A2, SLC16A1, SLC16A10, SLC16A14, SLC18B1, SLC19A1, SLC19A2, SLC22A4, SLC23A1, SLC25A14, SLC2A10, SLC30A6, SLC31A1,
SLC35A1, SLC35A5, SLC35B4, SLC35D1, SLC39A14, SLC39A9, SLC41A1, SLC44A5, SLC49A4, SLC4A7, SLC9A7, SLF1, SLF2, SLTM, SMAD5, SMAD9, SMC5, SMIM36, SMN2, SNX25, SON, SP140L, SPATA31F1, SPDL1, SPDYA,
SPDYE2, SPICE1, SPIN3, SPOCD1, SPTLC1, SPTLC2, SRBD1, SRD5A3, SREK1, SRGAP2B, SRRM1, SRRM4, SSR1, ST3GAL6, ST8SIA6, STIL, STIM2, STOM, STRIP2, STRN3, STS, STX11, STX16, STXBP5L, SULT1B1,
SUPT16H, SUPT20H, SYNE3, SYNJ1, SYNJ2, SYNM, TACC1, TAF2, TAF4, TAOK1, TAPT1, TAS2R19, TASOR2, TBC1D9, TBX21, TCEANC2, TCERG1, TCF19, TCFL5, TCP1, TEC, TEFM, TET3, TFDP1, THEM4,
THOC1, THSD4, THUMPD1, THUMPD2, TIA1, TIAM1, TIGD1, TIGD7, TINAGL1, TM9SF2, TMEM107, TMEM131, TMEM181, TMEM182, TMEM45A, TMEM50B, TMEM97, TMOD4, TMTC3, TMX3, TNKS, TOP2A, TOPBP1, TOPORS, TOR1AIP1,
TOR1AIP2, TPP2, TPR, TRAF5, TRIM23, TRIM24, TRIM37, TRIP11, TRIP12, TRIP13, TRPC1, TRPM8, TSC22D1, TSLIG2, TSPAN3, TTC13, TTC14, TTC21B, TTC3, TTPAL, TTR, TUB, TUBE1, TUBGCP5, TUG1,
TXLNG, TXNDC12, TXNDC16, TXNRD1, TYMS, UACA, UBE4A, UBR1, UBR3, UBR7, UBXN2B, UBXN4, UBXN8, UGGT2, UGT8, UHRF2, ULBP3, ULK2, UNK, UPF3B, USP28, USP34, USP37, USP48, USP49,
USP51, USP53, USP6, USP9X, UTP15, UTP20, UXT, VASH2, VCL, VEGFA, VLDLR, VPS13A, VPS13C, VPS37A, VPS45, VPS8, WAPL, WASF1, WBP11, WDHD1, WDR17, WDR35, WDR36, WDR44, WDR47,
WDR75, WRN, XPO4, XPOT, XPR1, YTHDC2, YTHDF3, ZBTB11, ZBTB35, ZC3H11A, ZC3H13, ZC3H14, ZCCHC8, ZDHHC13, ZDHHC21, ZDHHC23, ZDHHC6, ZFC3H1, ZFP62, ZFX, ZGRF1, ZMPSTE24, ZMYM4, ZNF117, ZNF177,
ZNF180, ZNF195, ZNF223, ZNF224, ZNF248, ZNF266, ZNF286A, ZNF331, ZNF367, ZNF41, ZNF417, ZNF432, ZNF470, ZNF507, ZNF510, ZNF519, ZNF525, ZNF546, ZNF548, ZNF550, ZNF594, ZNF597, ZNF605, ZNF614, ZNF660,
ZNF684, ZNF700, ZNF714, ZNF75A, ZNF772, ZNF776, ZNF789, ZNF799, ZNF808, ZNF81, ZNF814, ZNF93, ZNRF3, ZSWIM6, ZWILCH, ZYG11B, ZZZ3

Down-regulated or lower (1585):
DNAJB1, ILKAP, HSD17B10, ZBTB7C, TYW2, RNPEPL1, NTPCR, BRK1, PPP1R15A, RPS9, ACY1, TAF10, MRPL24, SKP1, HDAC5, KCNJ5, CRYBB2, PTP4A3, AMOTL2, THAP3, PRMT1, RPL8, CDC20, SLC2A6, HINT2,
RPL6, COPE, HDGF, TSR2, JOSD2, TAGLN2, PLAAT3, TSPAN1, EMD, MRPS7, EIF5AL1, HOMER3, HINT1, VIL1, SERTAD1, SRMS, CD79A, COX10, S100A11, ATAD3B, SLC39A3, STMN3, NDRG1, YBX1, NDUFAF2,
VAMP8, HNRNPC, TCEAL6, MARCHF10, NES, HLA-E, COXFA4, JPT1, UQCR11, SAP25, HSPB1, RBX1, INO80B, BARX2, MRPS17, PRRX2, TUFM, KRT80, DYNLRB1, TUBB2B, TEKTIP1, FJX1, ARMH3, DERPC, RIN3,
MON1A, FZD8, UBB, RGS10, MUS81, ZSWIM9, SMIM7, PAQR6, ATF4, TOMM22, ANK3, TXNDC17, GSTZ1, NDUFS5, PCDHA7, EXOSC2, TINF2, MID1IP1, TRPT1, CD52, EGFL7, PIM3, MRM1, H2AC19, TIMM50,
RPLP2, NUDT3, PLAT, FTH1, PHF23, NAA80, SERPINF1, FAM32A, NDUFS2, HRAS, C1QTNF1, GINS4, SLC12A9, PRKAR1B, RPL3, CCDC71, BAIAP2, FRY, RPL36A, EFNA1, SORD, TMEM186, ZBTB45, HAGH, DDIT3,
SMOC1, HSCB, COPZ1, SAPCD2, GGT7, SDC4, RNF121, NANOS3, TMEM256, WDR70, RPS7, BCAS4, TSPAN17, POLR2J3, RHOC, EXOSC7, OR4F16, MRPS18B, ABTB1, KHDC1L, TRABD, TYSND1, CWC15, COPZ2, ORMDL3,
PPAN-P2RY11, SPRYD4, CCDC124, TSC22D4, DNAJC30, NSUN5, LMBR1L, ITGB4, TUBA1A, CCDC9, PDZD4, PTBP1, AARSD1, LRWD1, ACTL8, C8orf74, TRMT112, NCLN, FAAP100, RRS1, NME1, H1-10, CENPB, VPS37C, SNORC,
FLOT1, FOXD2, MTFP1, MINDY4, GIGYF1, SDHAF2, RPS26, BEAN1, CCDC86, DIO2, WDR45B, UBE2F, AK5, SURF2, SERF2, SRP14, PUF60, MRPS14, RPL36AL, NFATC1, CPSF4, NDUFA2, SNRPF, ARTN, TBC1D22A,
FAM53A, DBI, OCIAD2, RPL32, SDHC, ASPSCR1, UQCRQ, GPX1, UFC1, LYNX1, QTRT1, TLE1, NAB2, UBE2L6, CHCHD5, NBR1, EEF1G, TOMM7, RIMBP2, NCBP2AS2, TTLL12, HMGCL, WRNIP1, SAT2, ESS2,
LYRM9, SCRN2, CISD3, PLEKHJ1, NDUFA9, NDUFV3, C12orf57, PDLIM2, PSMB8, RASSF4, MT1X, LAMTOR4, DRAP1, EDN2, ASPNAT, PDCD6, RPS29, ERCC1, TMEM31, IER3, VPS4A, SCFD2, KRT18, ARAF, LSM14B,
CLPP, RNF181, KRT86, OAZ1, GNB2, POLDIP2, GRID1, SFXN4, C19orf53, DNAL4, ZNF446, SDR9C7, EXOSC1, FOSL2, AEN, CCAR2, HAUS7, APOM, NDUFB11, EEF1AKMT4, DEAF1, ICAM3, HPS1, YJU2, NDUFS7,
SELENOW, CHI3L2, TOMM6, DYNLL2, CDC37, CBX7, HGH1, SMIM26, TMSB4X, HSP90AB1, HNRNPM, IFT46, H2AC12, TNFAIP2, GIPC1, PLA2G6, S100A2, FARSA, ATF5, DHRS4, BOK, CSPG4, NAA10, NACA, DDOST,
TMEM222, ACTG1, ORMDL2, PCBP4, NBDY, APOBEC3D, RPS19BP1, FBXL18, RAB13, COX7A2, MYL6, PHC2, IMP4, PCBD1, SEC61B, SULF2, SGF29, TP53I3, ABHD11, DYRK4, PACSIN3, PRPF38B, PPIL1, KLK10, RPL38,
ELOF1, RPP25L, JAG1, ZNF771, FBRS, HRNR, HNRNPR, CEND1, FBLIM1, MRPS34, SLC35D2, EIF3F, PHKG1, AMIGO2, NTHL1, ZMAT5, ARL3, ZNF324B, PTPN21, LHPP, PHF5A, GNB1L, STAT3, EPHA7, UBA52,
TRIM8, KCNE1, ATP5MC2, RIPOR3, SLC16A3, KLK6, RPL5, PSMA7, TRIM21, CCDC61, PTGS1, PSMB4, PFDN5, RAB35, CTSZ, U2AF2, PPIB, SLC2A3, SEPTIN9, HOXB8, ZMYND19, RPL7A, DPM3, ARHGEF38, PYGB,
SELENOK, RPL11, ZNF324, RPS8, ZNF593, DAPK2, NPPC, FZD2, TRUB2, RSL24D1, PPIE, RTKN2, SLC33A2, MYADM, HBB, EMC10, EHBP1L1, MVP, CCND1, ASB13, CRADD, PADI3, PXDC1, TPRN, NDUFB4,
HDHD5, VDAC1, SMARCD2, PAM16, CIRBP, ERP29, UBXN1, GKN1, PLEKHG1, GATD1, LOC102724560, ZNF32, SLC25A20, AURKA, PRPS1L1, PIN4, DCAF8, SBK2, SMIM5, H2AC20, ACTN4, RBM4, RNF187, MPV17, KRT74,
PKN1, SNRNP35, PIANP, CDC123, CCM2L, PAQR7, NDUFA6, SNN, MRPL20, RPL14, ZNHIT3, ZAP70, TKT, PSMB2, HIRIP3, ACOT13, RARA, CLIC1, TBC1D2, PPP1R35, TRAFD1, SWI5, ETV6, DDX51, EEF2,
THAP7, CSTF2T, SOCS3, BST2, GLTPD2, EPHA1, C19orf25, TOB1, CPA5, VPS9D1, PTMA, CCDC107, TSPAN15, RPL10A, NUBP2, YRDC, COMMD7, ELF3, TMEM179B, ASB16, TMEM208, ASS1, PRKAG1, CLASRP, ALKBH2,
MST1R, RAB1B, MRTO4, KRT79, SPNS2, CENPW, PGP, RPL23, RHOD, MED18, WNT9A, CDPF1, MRPL51, ZC3H7B, ZMAT2, PTOV1, VSTM4, RCL1, TNFSF12, PROC, RCC1, CRCP, ACADS, NR1D1, SF3B5,
TMEM86B, SLC25A21, PKN3, NCAPG, RAB34, ACP2, KAZALD1, PHGDH, BAD, BLMH, KL, ADAM33, KRT75, FEM1C, HSD17B4, SPAG6, NSMCE1, KRT3, TRIM16, DDA1, MRPL21, MMP24OS, STK11, LYPLA2, PALM,
CEP89, PGAM5, LGALS1, RASSF1, DENND2B, PMVK, PPP1R12C, LRRN2, EDF1, KHSRP, TSFM, ARF5, NAXE, ATP5F1E, SEM1, S100A6, ARPC1A, MRPL40, TAFAZZIN, DFFB, CERS3, EBNA1BP2, TMEM183A, ALYREF, MRPL36,
PXMP2, MVD, PINX1, FCSK, DTNBP1, PCSK4, TRIM27, IER2, NEIL2, STOML2, FBXW4, ZNHIT1, SMIM29, PRMT2, FOXO4, RPS16, RPS27A, MAPK11, PABPN1, METTL2B, MAP1S, LSR, RPL34, NUMBL, GTF3C5,
RPS4X, STMN2, CNN2, ASB8, BORCS6, ATP5MC1, CHGA, PHB2, TMEM11, SPINT2, C1orf216, PSORS1C1, FAM174C, ZDHHC12, PRR13, CENPA, WDR83OS, MRPL23, UBL4A, BANP, SUMF2, COPS9, GLYR1, COX7B, ERGIC3,
MSRB2, CITED1, ARL16, STAT5A, VTN, PSMD4, POLR2E, EIF3D, TECR, FMC1-LUC7L2, MZT2A, UBE2H, METTL2A, LGALS9, CORO1B, MPV17L2, TCF7, RNF25, BORCS8-MEF2B, HYPK, ZDHHC18, ALG1, CHLSN, CDKN2C, SLC25A6,
MAPKBP1, OAZ2, METAP2, MRPL53, TSPAN4, KRT5, STIP1, DDAH2, HAX1, SEC13, TMBIM1, ACBD4, TIPE1, ADRM1, IRF3, ANTKMT, RBM3, EIF3K, CNRIP1, NAT14, TMCC3, TCF7L1, BLCAP, RPL4, PTTG1,
CD151, PTGES2, NDUFB10, VAMP5, LBP, IFITM3, CYP27C1, AURKAIP1, CYSRT1, ETF1, MRPS23, MGMT, FAM107B, LRCH4, NDUFV1, PODXL, CASKIN2, C9orf78, ISY1-RAB43, LOC102724428, KCND3, LTBP4, RTCB, NDUFS3, SIRT6,
LY6E, PNKD, YWHAE, RPS15A, NFKBIE, SDF4, RETREG3, CCNI, SLC35F6, SCRIB, CSDC2, GJA5, S1PR2, TIMM10, MATN1, ALDH3A1, BCL2L11, MZT2B, CYB5B, PKP3, TTLL4, TEAD4, NECAP2, KLK8, RPS17,
ZNF580, SELENOM, CTF1, DCXR, PTRH1, SSNA1, PROCA1, WDR18, CDC42BPG, BLVRA, LAMTOR2, SURF6, DCTPP1, THAP4, ATP5F1D, GET3, CDSN, CYSTM1, RARRES2, PTMS, DNAJC5, AP5S1, RPS6KA4, CIMAP3, GPR137,
ASL, PLEKHA7, FUNDC2, SMAD1, NOP14, FOSL1, UBQLNL, ZNF703, DPCD, MDH2, PLAAT4, MRPL11, RTF2, RPL30, TTC7A, LIMD1, XAB2, SLC14A1, BCL2L1, NCOA3, ZNF524, SERPINA5, RPS5, MRPL4, SPMAP1,
TMSB10, RPL23A, PIMREG, CALML3, GLI4, DOK4, CENPX, MRPL43, NDUFS6, VPS28, CAVIN1, ANKEF1, NDRG3, PARD6A, CDCA8, NDUFB7, PDRG1, HNRNPAB, H1-0, SPSB2, SNX8, RPL26L1, BUB1B-PAK6, MRPL30, HEXIM1,
MRPL38, STK32C, APOBEC3G, RRP7A, COPS6, TARBP2, PLA2G2D, RIN1, MRPL13, TMEM187, CALB2, TRAF3IP2, PPP1CA, TIGD5, ANAPC15, RBM42, S100A9, NTRK3, RPL35, CSTF2, IFI27L2, MOB3C, ITGBL1, RPL12, EMC9,
AP1S1, UBE2I, MAP3K14, CHID1, UBE2J2, EXOC4, PSMD3, KRT15, SSBP1, WDR46, SLC2A4RG, STAP2, PACS2, GPBAR1, ILRUN, SARS1, COX4I1, RAN, ACTBL2, ERBB2, COX6B1, GRPEL1, HMBS, FAHD2B, NDN,
KANK4, STING1, EIF1, GABARAPL1, ATP5PO, BCL2L13, BUD23, ATP5F1A, SPOUT1, TRMU, PSMC5, TOX4, PIH1D1, KDM4B, GADD45GIP1, GNB1, RASL11A, SNF8, SSU72, NOP53, APH1A, KXD1, ANXA2, VPS72, SDF2L1,
RPL18A, SCNN1B, RPL36, NDUFB8, GINS2, RAB4B, TMEM39B, FKBPL, PSMB10, STUB1, RPS18, NPDC1, POLR2J, SSBP4, TRNAU1AP, LLGL1, PDLIM1, APEX1, ECI2, CYGB, C19orf33, SURF4, SELENBP1, VARS2, SPON2,
THYN1, BLOC1S4, TIMM8B, RPS25, KRABD3, TGM2, DNAJB2, NUDT16, TXNL4A, BBOX1, ADSL, PSMB1, ANAPC11, RPUSD2, LMNA, GAB2, KLF16, ARL2, NENF, SHKBP1, ANKRD35, EIF4H, TMEM141, B4GALT2, CLN3,
HNRNPK, RPS10, ARMC5, POMGNT1, APOL1, DTD1, MRPL17, DNPH1, RP1L1, APBB2, TIMM17B, PEG10, FAU, RANGRF, PDAP1, TMEM240, HMOX2, CCDC12, FKBP2, NDUFA11, NOSIP, RPS13, PSMB3, ELFN1, PTK2B,
C11orf98, ZPR1, CCDC167, MYG1, BAX, PRSS33, ARMC6, PEX5, PYM1, DMAC1, SMIM12, ABCF3, LRRIQ1, INO80E, RPS19, B3GAT3, TMEM231, MAP3K11, MAF1, DECR1, WDR45, ABTB2, NPEPL1, PSMD7, TRAPPC14,
RPS27, SPACA7, RGS3, MICOS13, MRFAP1, CHMP4B, CC2D1B, LRFN2, CKB, MRPS2, PPP1R16A, TRAPPC6A, SAP18, TADA3, ARHGEF37, KEAP1, C6orf47, KCTD17, BCL2L12, MMP24, NPM3, ENSA, ZNF541, ADIRF, AAGAB,
CHMP2A, DLGAP1, R3HDM4, SART1, TFPT, SAMD10, FSCN1, RPS23, VXN, BAK1, ELOB, PIF1, SIPA1L2, NUDC, MRM3, ATF6B, HLA-A, MRPL46, CFDP1, IFT43, SYT1, PSMB9, ST6GALNAC6, PSENEN, ROM1,
PRNP, ATP6V0C, HEMK1, CX3CL1, COX6A1, EHD1, PRDX5, B3GALT6, JADE2, OR4F29, PLEKHB1, HNRNPUL2, DRG2, CUEDC2, U2AF1, CADM4, SECTM1, MLXIPL, SMIM38, DPH5, UBAC2, RPL27, RPL22, MEIS2, ANKRD54,
NFKBIL1, PPIH, SLC39A7, CHD7, MRPL41, RPL35A, H4C15, NDE1, SH2B2, KLHDC3, GANAB, NME4, PES1, PFDN6, CD82, TNFRSF12A, ZBTB48, GABARAP, VAMP2, RACK1, FTL, PIAS4, DDIT4, NME2, COX17,
PRELP, CCDC106, HMOX1, CCDC78, HID1, CHCHD1, POLR3H, ASPHD1, CTRL, UBQLN4, MTRFR, MRPS26, PCTP, SUN2, KRT16, PDGFA, PITX1, COMMD1, ARPC4-TTLL3, PLIN3, COX6C, RETSAT, AIFM2, USF1, TSG101,
S100A13, RIOX1, WDR74, AAMP, STX4, PBX1, GTF2H4, PBX2, UQCC5, CD63, IL17RE, ANKRD2, MRPL52, TRIB2, C6orf15, TACO1, MCHR1, ARFGAP2, ENO1, SDSL, CUEDC1, DLST, PEX16, VPS26B, RPL37A,
HSD17B8, SFRP1, ATG101, MTLN, GATAD2A, PHF13, NIPSNAP1, NGRN, AP2S1, CARHSP1, SERTAD3, KIF9, WRAP53, CAPNS1, MRPS21, CC2D1A, RBM8A, CKS1B, AK1, WBP1, MT1M, RNF126, LEFTY2, CHCHD3, TMED9,
SCO2, THG1L, DKC1, ELP6, LEFTY1, TMEM129, ATG2A, SUPT4H1, VWA5A, SNTA1, TWF2, POLR2L, RXRB, TSPO, MKNK2, MTA2, VASP, TRAPPC1, FBXL14, EMC3, STEEP1, ASMTL, MED8, PSMD13, MFSD12,
SPC24, SRI, COQ3, PER1, ETFB, RANGAP1, FBXL19, UROD, MRPS11, PARK7, ARHGEF17, PRPF19, H1-2, PQBP1, ZNF205, RPS28, RASSF6, TNPO3, TEX101, EIF4A1, UFD1, PSME2, HNMT, THTPA, FRAS1,
BLOC1S1, PRDX1, ADTRP, RPAIN, BCAP31, ERGIC1, HEXA, AHNAK, HLA-DRA, MYL12B, COPS7A, FBXO17, RCSD1, SSBP3, PAX1, USP5, SFTPA2, TFCP2L1, GLIS2, ELOVL3, ENC1, STK11IP, PRKAG3, GUCY1A1, S100A3,
WDR25, AP4M1, ARL6IP4, KCTD11, RPL26, DHRS4L2, TNIP2, HTATIP2, CBX6, ADPRHL1, UBALD2, DAZAP1, SNX12, GPD1, PSMD8, KIFC3, POLR2H, ZNF428, TMEM219, ACTR1A, NQO1, TAPBP, HMGB3, EXOSC5, DGUOK,
AQP7B, PI16, SLC47A2, TRAF4, ZC3H12A, RPL15, YKT6, ABHD8, TENT5B, EPHB4, UPK3BL1, AHCY, TMEM53, STX8, ARPC1B, ZBTB3, MRPL49, LRRC45, URM1, SSR2, PDXP, CXCL14, KLHDC8B, HNRNPA1, FOXI1,
TRIM74, FPGS, MRPL54, IGFBP2, SLC50A1, TBX2, ATP6V1E1, ATP5MJ, TTC9C, ZNF547, ANAPC16, MRPL14, RELA, CAPN1, CNPPD1, P2RX6, GPSM2, FKBP8, ATP5PD, CEMIP, ARFRP1, RPL18, BSG, MRPS18A, ALKBH7,
OSR1, NDUFS8, TMEM278, S100A4, KRT8, HLA-B, PSMB5, FASTKD4, PDZK1IP1, TUSC2, AP1M1, SLC25A45, YIPF2, PHF2, CIB1, GSTT1, XRRA1, TMPPE, PPIA, MT1A, MLF2, IGFBP4, CCL5, FBXL15, KLHL17,
CBR3, GUCD1, APOL3, DAZAP2, PPCDC, SPSB1, PKD1L2, GUK1, DUSP16, RPS15, RPS21, KLK5, TGIF2, BTN3A3, ATOX1, TXNDC2, CCNJL, ISOC2, CXCL10, PPP1R3C, ECH1, MCRIP1, COX8A, FIS1, ECI1,
DDX49, BOP1, DNASE2, ALDH1L1, PRADC1, POTEF, SH3BP4, NQO2, CPXM2, RPLP1, PYCR1, FKBP4, ERH, NAA38, TUFT1, APRT, DOHH, GAPDH, PELI3, CSKMT, RNF5, RPS3, LAMTOR5, MEST, GPATCH3,
ROMO1, EPHA10, VPREB3, TMUB1, PEBP1, NDUFB1, BRICD5, MCOLN1, BABAM2, MB, MED10, ZNF764, DEPP1, STUM, HIPK2, SACK1F, MT1E, SAA2, WDR13, COLGALT2, R3HCC1, NDUFAF3, ZNF438, BACC1, CHMP1A,
LRP1B, H2AP, GFER, WDR83, PRDX2, APP, DVL1, SNRPB, TRNP1, SSBP2, SMYD5, NEDD8, RPS12, IVD, WDR77, SPAG7, SPARCL1, LASP1, IRS1, RPIA, PKM, RIPK4, PPFIA3, TPI1, MRPS6,
BRMS1L, SUPT5H, TIMM13, DUSP15, AKR1B1, DNTTIP1, CEBPB, ECRG4, AIMP2, EIF3G, LSM2, STK16, DPH1, CDH22, TMEM216, MAP7D1, ANXA11, CHTF8, APOL2, POLRMT, GPR108, VTA1, FADD, AKR1A1, DNAJC7,
GRWD1, CD2BP2, RITA1, RPL19, LPAR1, RUVBL2, VPS51, DAD1, PSEN2, RBM38, MIA, TNIP1, VIM, NUTF2, HAS3, POLR2F, IL17RB, MMP1, FAT2, GPAA1, SSC4D, RPL37, NDUFA10, UQCR10, FSTL3,
MAP2K3, LYRM4, COA3, ARPC5L, FAM89B, PSORS1C2, MGP, EIF6, CACNA1A, KRT19, CRACDL, GSTP1, CITED4, MRPS5, LMAN2, KCNN4, NDUFA13, DRC10, RRP12, SYP, HLA-C, MYL6B, ATP5PF, SCAF1, COMTD1,
FOXK2, MEA1, NUDT1, PTK7, ZNF212, MOGS, PIK3IP1, LEMD1, TINAGL1, BOLA2B, CAPN6, GHRHR, SULT1A1, TMEM101, GPATCH4, EIF3I, MIDN, SNRPD3, ZG16B, KRT7, FIBP, NUDT16L1, CNIH3, HMGN3, XTBD1,
TALDO1, GPKOW, CLCF1, FUZ, PSMC4, MT2A, NDUFA3, RPUSD4, LAMTOR1, SCAND1, CCDC9B, NOP10, MCF2, TCEAL4, TRIM47, H3-3B, MYL5, KRT13, MACROH2A2, FBXO6, CYP2A7, THSD1, MAGED4, MAGOHB, SYT8,
RPL27A, MARVELD1, EIPR1, EMC6, NELFE, RNASEK, RTL10, AJM1, TXN2, PCDH18, COMMD4, PKIG, ANP32A, UBE2L3, ZBTB17, ATP5MG, LONP1, SHROOM3, CSNK1E, NCK2, PSMB7, ITPKB, PIGO, DXO, ZP3,
PSMA5, PDF, PSMB6, FAM241B, CRACR2B, ZNF787, UFSP1, NAGLU, PGPEP1, RPS6, RNF215, FBL, RPL13A, UBD, BANF1, CHDH, GATD3, CCNF, MT1G, NOXA1, USP54, EMG1, DNPEP, DNAJB12, DEXI,
TRAPPC3, NDRG2, CLSTN1, SULT2B1, KCNH8, MTG1, EEF1B2, EML2, POLR2G, CCT5

Set: GSE165548 2 V 13 GEMCITABINE HUMAN
Study: GSE165548
